Organism: Homo sapiens
Source: Enrichr library LINCS L1000 Chem Pert
Set type: genes differentially expressed after treatment with a drug or compound
Resource: https://clue.io/

Up-regulated or higher (128):
AAK1, ABI2, ADH5, AK2, AKAP8L, AKAP9, AOX1, APOE, ARHGAP33, ARID1A, ATP2B2, ATP5F1D, BCAP29, BCL7C, BID, BSPRY, C11orf71, C1orf116, C2orf42, CALD1, CASP1, CCDC59, CCKBR, CCNA2, CCND2,
CENPC, CEP104, CLEC16A, CNNM3, COCH, COL2A1, COPZ2, CYP2R1, CYP3A43, DAP, DICER1, DNAAF2, DPT, DSN1, DYNC1LI1, DYRK2, EDA, EDEM3, EED, ELAC2, ELF5, EML3, EN1, ENTREP3, ERG,
ESR1, ETV2, FAM168B, FGA, FOSL2, FOXC2, GPR107, GPR22, GRIK1, GRK6, GYG2, HEMK1, HNF4G, HSP90B1, HSPH1, IGHM, INKA2, IPO13, ITCH, ITGB3, JUN, KAT7, KCNK1, KHDRBS3, KLHL21,
LAP3, LOX, MAP2K2, MAU2, MEIS3P1, MELK, MLEC, MPIG6B, MTMR7, NBR1, NCK1, NCR3, NOX4, NPTN, NPTX1, NR4A2, NREP, ODR4, OR10H2, P4HA2, PAGR1, PNOC, POLD4, POU5F1P4, PPCDC,
PRCP, PRDM4, PRY, PTK2B, PTMA, PTPRF, RAD50, REG1CP, RETREG2, RFPL2, RPA1, SPACA9, SZRD1, TAF1A, TAF7L, TAOK1, TGFB2, THRA, TMEM97, UBE2C, UBE3B, UBQLN2, VWA7, WNT7A, WSB2,
ZNF512B, ZNF586, ZNF91

Down-regulated or lower (82):
ELF5 H2BC8 ATXN10 AURKA NENF FCER2 CROCCP3 H3C8 ADK AHR NALF2 CCL18 GPD2 CCDC33 CCDC106 ALPK3 ATP6V0A4 CHRNG CEP97 CTSD ADIPOR2 NUP133 ARIH2 HFE ACTB
FBXO5 MVB12B CENPS MAMLD1 EXO5 EBAG9 GATA2 COPB2 AASDHPPT GAPVD1 DUSP3 AMACR GNA12 NRAS ASAP3 DSP ETFB FBXO11 KCNK15 PRR7 DCP1A BHLHE40 GAPDH JMJD6 BBIP1
PLPP3 NRP1 FBXW10B CES3 LSR CTSE ACSBG1 TMCO1 AIF1 PARP2 BBS10 GNPDA1 CD46 CD209 TRIM2 HOXD10 DLEC1 ATF6 DCAF6 DEGS1 DAB1 ATRX WASHC5 CASP2 ZNF451
KIF14 DDX3X ATXN7L1 CCDC40 CDT1 ELK4 FZD1

Set: CPC012 PC3 24H-BRD-A43155244-10.0
